Organism: Homo sapiens
Source: CM4AI KOLF21J CRISPRi Gene Perturbation Atlas, Harmonizome

Up-regulated genes (214):
PBOV1, IFIT1B, NSMCE1, PLXNB2, PCDHA8, NRROS, CCL17, RAPSN, APOB, TF, GOLGA7B, AKR7L, DDX31, OXER1, SQOR, IL21R, PMP2, TBC1D10C, FUT2, PCDHGA1, XCL1, SLC6A4, DVL2, SERTM1, CPHXL2,
LIN37, IL19, AQP1, LYST, COPZ2, TACR2, LINC02798, DNAAF1, HBA2, CD160, METAP1, TRIM33, NYAP2, DLGAP3, MAGEB1, CAPN14, MS4A5, MYL7, TREH, OLAH, SLC24A5, CFHR3, CAPN9, CCR8, WNT9B,
ANXA10, DMRTA2, SLAMF1, B4GALT5, DRC7, PKD2L1, PABPN1L, ALKBH6, POF1B, ARSF, BOK, FGF6, FAM86B2, ACOT4, XG, ZNF534, BLOC1S2, SLC10A5, CFAP119, OR52B6, IL12RB1, IZUMO4, MSMP, SLC30A9, TNFRSF11A,
CEP295NL, ICAM2, ZNF267, SERINC4, BMP8A, PCP4L1, CNTF, ATOH7, SMTN, CLCN1, LRRC25, CTTNBP2, MT1M, PDIA2, OR51Q1, FAM9B, ASAH2, IFNL4, CPO, BPIFB1, PRKCA, ST18, SLC25A31, ARMH2, JADE2,
PVRIG, HUS1B, ITCH, MARK2, PCDHGA3, MYZAP, GPR35, FAM161B, AMER2, EFCAB9, ACSL5, TMIGD1, ALOXE3, WNT3, STK3, HMX3, ZNF804B, EXOG, PCDHA11, SLC4A1, AMER1, LRRC24, HNF4A, DRP2, FAM181B,
ACE2, FUT3, SLC17A6, NPIPB8, IZUMO3, CHST9, PAOX, UHRF2, C1orf162, EHBP1L1, OTOP2, NTAN1, FBXO39, ACVRL1, ACRV1, GLB1, CFAP45, CHRNB2, KCNH3, ASB12, UGDH, ERO1A, CDC14B, DHX40, C1orf87,
SIRPB1, RASSF2, PLGLB2, OPN1SW, BCL2L15, ZNF98, DEPP1, LAX1, PDE1B, IL2RB, CLCA1, PCDHGA11, TRPM8, DAO, TBC1D23, PCDHAC2, SCIN, ST6GALNAC2, SLC5A8, RNF224, TNNI2, SLFN11, DRC1, SEPTIN2, ZNF648,
BTNL3, ACTL7A, NTN3, EBLN1, RGL3, PLCZ1, APOA2, GIN1, SH3RF1, AVPR1A, TECRL, CLCNKB, C4BPA, KCNV1, TLX2, CCDC12, PGCKA1, PON1, IL5RA, TNFSF13, TMEM212, CRYBA1, ACTL6B, NEFH, AGAP3,
NT5DC4, ASCL5, PROZ, MAMSTR, HSPB2, FAM81B, PCBP2, TCEAL1, CFAP107, USH1G, LPO, QRFP, THSD1, HTR3E

Silenced gene: TENT5B
